STK38L
Homo sapiens, Harmonizome dataset LINCS L1000 CMAP CRISPR Knockout Consensus Signatures

serine/threonine kinase 38 like.  (NCBI Entrez Gene Database, 23012)

Link: https://ncbi.nlm.nih.gov/gene/23012
Set type: gene perturbation
Association: gene-gene associations by differential expression of gene A following perturbation of gene B
Measurement: gene expression by L1000 assay

Increased expression (250):
KRT14, SLPI, CAV1, KYNU, PERP, CSTA, XIC, MME, S100A7, CRISP3, CLCA2, CRYBG1, ALCAM, SERPINB2, S100A9, KRT5, OPN3, RDX, SCGB2A1, TMEM45A, SLC38A2, KMO, SCGB2A2, CA2, TFAP2C,
APOD, NOTCH2, GSTM3, FABP4, ADD3, NELL1, S100A8, KLK5, CD200, CALML5, SMC1A, GRB7, FGG, GPATCH8, SELL, CALML3, SCGB1D2, IFI16, BAG3, CAV2, LEF1, DAPK1, CXCL10, ALDH1A3, DDX21,
ADGRG2, DPYD, USP25, ERGIC2, NCK1, LY6D, CD99, SERPINA5, MYOF, SERPINB3, CNOT6, HEATR1, MDFIC, SLC1A1, HOXC6, CRCT1, PLK1, TFPI, PRKCB, ANKS1B, CHST15, FGFR1, PBX3, ADH1B, ZNF750,
GATM, KRT1, CAB39, DCHS1, WDR26, RBMS1, VNN1, RNF11, CCR7, CFD, PAPSS2, WNT5A, SERPINB4, CXCL11, DSC2, LYPD1, ELANE, ACSL1, DNAJC13, EIF5, ASPH, FN1, LHFPL2, CNIH4, SPRR2B,
SEL1L, ANO1, H1-10, SMAD4, ROCK1, LCP1, FLRT2, CHEK1, GABRP, FGF13, CRK, DNAJA3, ME2, GNAQ, TFPI2, COCH, TFEC, BMAL2, KDM6A, CPM, CANX, RIDA, ARHGAP29, UGT2B28, DKK1,
CALD1, FLNB, GPR88, MIA, PIEZO1, SPAG9, ZFAND5, IFRD2, MCL1, RRAS2, PRKD1, CDC42SE1, HPS5, SLURP1, STRN3, CLEC2B, RAI14, SGCE, PRKAR2B, BCAT1, NID1, UBR5, IL6ST, FZD6, JADE3,
RIPK4, CAST, MCOLN3, KAT6B, GLUD2, ITSN1, TUT4, DSG1, ITGA6, USP9X, MARCHF5, SRPX, TIMP3, HACD3, ARG1, PALMD, H2BC5, BAZ1A, NEK7, TNFAIP2, IARS2, NEDD4, EMP2, USP15, PKP2,
MALL, DCBLD2, ACOX1, CLDN1, ABCA6, FOXD1, MAP4K5, PSMF1, SERINC5, ALDOB, KRT15, MAT2B, PRTN3, CLDND1, NR3C1, CD1D, STEAP1, NDC1, IVL, MCTP1, SLC25A28, EXOC5, AKR1B1, CNBP, GTPBP2,
TDO2, SPRR1B, RCAN1, SET, COMT, ARNT2, BTAF1, KPNA4, NT5E, MICB, PIGB, SAMHD1, CHI3L1, LGALS2, ATAD2, PDHX, PDZD2, DIAPH1, INAVA, PTBP3, FASN, PPP1R3C, XPO1, MICALL1, TRAM1,
KRT16, DMXL2, SLC39A6, PENK, IGLL1, SGPP1, RUNX1T1, KIF2A, OXSR1, FBXW11, HACD2, RNF14, PRRC2C, OSBPL9, ATP1A1, UBE2B, AKR1B10, KANK1, TPD52L1, MRPL13, IDE, TCTA, MET, GAS2, APOBEC3A

Decreased expression (249):
PCNA, TXNDC9, CXCL14, TFF3, RPS4Y1, ANOS1, GTPBP8, GRIA2, CHGB, LBH, RRBP1, SELENBP1, SNAP25, KRT19, KDM5D, ENOPH1, JAG1, PRDX2, MXRA5, CD9, DLK1, LGR5, MAN1C1, KCNJ16, ENC1,
OLFM4, GNA11, NEFH, GPX2, CHKB, FUCA1, ASPN, TRIB2, FCGBP, RTN2, F3, PTPRN2, A2M, NUAK1, SEMA4C, MAOA, IGFBP2, GFAP, NNMT, MT1E, NCAN, NTRK2, SELENOP, IGFBP5, NEBL,
PBX1, ICA1, VEGFA, LRRN3, LXN, EIF1AY, KAZN, RPIA, PFDN4, CHN2, UCP2, CPB1, NCAM1, TRAF5, CXCL8, LEFTY1, SATB2, HOPX, LTF, DACH1, SPINK4, PCSK1, MT1F, TCIM, ASS1,
EMID1, MICAL2, VOPP1, FABP7, KRT20, NBL1, AKR7A2, PDE4A, RNASET2, MBOAT7, EFNB2, SOX9, SAMSN1, ARID4A, LIMCH1, AQP1, CRY1, HS3ST2, GALC, LGALS1, PHYH, ISG15, DOK5, CST3, MT3,
LYZ, CDH1, MGP, AK1, STMN2, GALNT3, MLF1, ASCL1, PTPRD, CLU, HMGCS1, CTSE, EFEMP2, SFRP4, MYL6B, ACTA2, ENO2, AEBP1, SPINT2, BGN, TENM4, PDE4D, AP3M2, BAD, LYN,
NXT1, COL16A1, NOX1, FABP1, CERK, VAMP1, UTP14A, SLC44A4, PLEKHJ1, RNASE1, BTBD3, PCP4, CHFR, CAMKK2, CLCA1, CEACAM5, MAF, GOLIM4, DIABLO, MEF2C, PCLAF, NTS, CSRP3, PBXIP1, AGT,
DDX3Y, LSM7, DHDDS, HEY1, TPCN1, MCF2L, APBA2, SLC7A8, SERPINF1, CDH17, LMO3, NCALD, SPARCL1, LOC283683, ADGRG1, SPRY4, NSDHL, EFHD2, HOXA5, HPCAL1, PDE1A, TFF1, KRT18, TSPAN1, FKBP9,
MARCKSL1, FKBP10, COLGALT2, ATP8A1, CHST10, SLC4A4, CHST1, AGR2, MXRA7, KIF1A, NES, ARMCX1, FARP1, NFE2L3, FRZB, EML2, GNG4, POP5, PIP5K1B, CD74, BMP7, CNTN1, FAM107A, SPRED2, EPCAM,
ZBED2, SEPTIN9, IL17RB, PCDH17, CKS2, QDPR, SLC25A38, TXNL1, CEMIP, ISOC2, SLC26A3, C1QA, VGLL4, ERP29, ELN, DENND2B, KBTBD11, KRT8, VASP, MUC2, CHGA, SRGAP3, COX6A1, MACROD1, MAGI2,
CXCL5, STAB1, SGCG, INHBB, DMBT1, POLR1D, MUC13, ESRRG, ATP1B2, FAHD2A, ARMCX6, TBCB, PRPS1, PACSIN3, TSPAN13, BBLN, CTNNA2, TRAF4, SNCAIP, RELB, ARMCX2, ZMAT3, NR2F1, TIMM13
